VIPAS39
Homo sapiens, CM4AI KOLF21J CRISPRi Gene Perturbation Atlas, Harmonizome

Up-regulated genes (250):
SELE, PRR4, NHLH1, GJA4, ZNF324B, DGKD, TEX101, EHBP1L1, PPEF1, MUC3A, CDH22, ITPKA, NFKBIA, SLC17A1, APOL3, SPMIP10, TBX20, UPB1, SLC22A11, PTGDR, CD86, BCAT1, IRF4, HEYL, C2orf78,
HTRA3, ABCB11, RBBP8NL, STMND1, TRPC1, MFAP4, GALR2, RNF6, CCDC38, OR1R1, PTK2B, ZC3H12D, GALNT9, NXNL1, SLC12A5, SNTN, PLCXD3, PCDHAC2, HCRT, RPL39, BEX3, TDRD6, DND1, PADI3, BHLHA15,
PLA2G4E, DAO, WFDC8, COPZ2, SLC10A4, GLIPR1L2, CLRN1, SPMIP1, HPGDS, CD48, HORMAD2, IER5L, PRSS22, VSTM1, MINAR2, NOTCH2NLB, WFDC10A, GPR162, CNR2, EYA4, ZNF837, GDA, RACGAP1, DNAJC5G, VPREB3,
USP26, IRX5, PGAM4, SLC6A3, DMRT1, C9orf43, PCDHGA8, HSD17B13, TMEM86A, SEMA6A, CHI3L1, ZNF540, CLEC4A, SCFD1, RGS4, STX19, SLC11A1, MCTS1, OR2AG1, SPAAR, IGFL2, SCNN1G, PTGDS, CXCR6, SPRR2A,
NDUFV2, ZNF404, AMIGO3, TEX48, TNFRSF6B, PPP1R3B, CPLX1, DYNLT4, C13orf46, TMEM40, MYL6B, KCNK2, CT55, KLHL10, SERPINI2, CLDN34, ANKRD30B, CYP2E1, TMC2, IL31RA, GIMAP4, DRC3, ZNF541, GCNT3, TIMD4,
AQP8, CYP2J2, CLDN16, STX11, LCT, EIF2S3B, AGTPBP1, APBB1IP, MAGED4, TMEM212, OR7C1, ADAM20, C22orf15, AKAP14, PTGER3, IRGM, ABCA13, PRSS36, ZNF683, NUFIP2, F13A1, LY96, SERPINB5, HNF1A, ISCA1,
C11orf16, H4C2, BMP1, VIM, RASD1, PPP2R2A, CFAP45, GRIN1, PARD6A, IGSF22, SHE, H2BW2, PSD2, KIAA1755, DUSP26, GJA9, HBA2, CRYBA4, NRK, MUC16, TRH, CIST1, PHYHIP, GLDC, PAGE4,
SHISA7, C1orf202, CCDC83, PIGP, ZNF549, SESN2, OR56A3, HBP1, UCP3, ADGRG6, CMC4, GDF9, ERAS, PRB4, FSHR, PPP1R12A, NLGN2, LHX1, MGAM, FAM216B, HSPB6, ZMAT1, CAPN14, MTMR11, AHSG,
BTC, FLNA, CYP4F12, HPS1, POLR2J2, IL5, GIMAP8, NUDT16, DHRS2, MMP12, TNC, PCNX4, TEX38, WFDC6, TFF3, FFAR2, NME5, SIM1, ARMC10, TNFRSF18, STOML3, COX7B2, ISLR2, TPM3, SLC6A17,
FOXS1, CEBPA, RIIAD1, RGPD3, KCTD16, ADAP1, TRAF3IP3, SPATA45, GSTM2, NUTM2D, HIPK4, C17orf100, ZNF467, SLC6A12, FOXC2, GFY, CD6, MST1R, YY2, KLK4, QRFP, PRB2, RERGL, MUC22, THEM5
